Set: CPC010 PC3 6H-t0516-4420-10.0
Species: Homo sapiens
Database: Enrichr library LINCS L1000 Chem Pert
Set type: genes differentially expressed after treatment with a drug or compound
Resource: https://clue.io/

Up-regulated or higher (11):
APOE ARMC1 BEX4 CEBPD CYP2R1 DCAF11 DICER1 NHLRC2 NUDT21 PTK2B PTPRC

Down-regulated or lower (10):
GNB1, ARID4B, FAM222B, LRPAP1, DPF2, FERMT2, IL6ST, CGREF1, DENR, TMCO1
